# CD22

Organism: Homo sapiens
Source: Harmonizome dataset LINCS L1000 CMAP CRISPR Knockout Consensus Signatures
Set type: gene perturbation
Association: gene-gene associations by differential expression of gene A following perturbation of gene B
Measurement: gene expression by L1000 assay

CD22 molecule.  (NCBI Entrez Gene Database, 933)

Increased expression (249):
XPO7 MX1 SERPINA1 SPRED2 MGP CES1 EGR2 KYNU IFI44L PTK2 RGCC SFTPB IFI27 ISG15 XIC IGFBP5 A2M OAS1 OAS2 EMP1 COL15A1 MTUS1 ASAP1 AKR1C2 CADM1
TGFBI FN1 GLUL USP18 C3 TNS1 CYP1A1 SAMD9 OAS3 CD93 KMO CD55 NCALD MAGEA12 EPS8 MX2 IFI16 RNF128 NFATC3 F3 GBP2 MUC5B LRP4 FZD5 CXCL10
MAOA SERPINF1 MAFB STC1 TJP2 ANO1 GALNT12 TGM2 DMD LAMB3 ALB LAMC2 PRNP PHLDA1 LMO3 SPARCL1 SFTPA2 POSTN PER2 EPCAM TRIM22 MAGEA3 HSP90B1 RPS6KA3 HOMER1
GPRC5A THBS4 TMEM135 SORD FOXG1 GPC3 ADO IL1RN STAT1 PLXNA1 MYO1B ATF3 CPD AKR1C1 APLP2 CAV2 AKR1B10 CTSC AOPEP CTSB BCAT1 CP IFIT1 STK39 ALDH1A1
MCL1 PRF1 CX3CL1 TAP1 SYT17 FERMT1 MYBPC1 MIR22HG P4HA2 IFI44 TNFSF10 AKAP12 PSMB8 SSX1 ALDH5A1 MPZL2 CDKN1A HSPA6 MAGEA4 NCAM1 MKNK1 GABARAPL1 SLC6A14 GCLC MUC5AC
SOBP ENO2 HMGCS1 RELB APOLD1 FILIP1L ANOS1 IFIH1 MSMB SHTN1 TAOK3 HSPA1A DNAJA1 EGFL6 ENTPD1 KLF4 ALDH1A3 STEAP1 COG7 SAT1 IPO7 SMYD2 POU4F1 FGF13 SLC19A2
HERC6 SPATS2L FGA SYNE3 IRF8 SP110 CFI IRS1 GPX2 ALDH3A1 CASK FMOD PLLP LPXN F5 FGG MAOB RSAD2 COPS7A COL1A2 OGN IL6ST ACADL SCNN1A TMEM230
ACTG2 FUCA1 EXOC5 MET UBE2L6 TNFRSF10B CCL4 FOSB MLXIP WEE1 ACSL3 PLPP1 HLA-DPA1 TMPRSS4 FXYD3 VEGFA BCL6 HSPB8 SASH1 OFD1 REEP5 RBMS1 PDHA1 CD74 SCD5
ARL14 NCF2 KRT15 KMT5B SETD5 CSF1R SIRT3 PAN2 DENND1B PNN TSPAN7 IRF7 WNK1 SRSF1 PSMD4 RFC5 PLCB1 RBPJ SAMD4A ARHGDIB UBE2H GNA13 TCIM TSPAN1 DNTT
CLIP1 VSNL1 NFE2L3 NRN1 RBM5 SGPL1 XAF1 RNASET2 CDH1 IGF2BP3 IL32 TACSTD2 GREB1 NKX2-1 WFDC2 WSB2 MAGEA1 FGFR1 SCGB1A1 THPO KRT17 PHC1 SERPINA3 RETREG1

Decreased expression (249):
MAP7, JCHAIN, CLC, SCGB1D2, SSBP2, CXCL12, TIMM22, PRG2, LSM5, CHAC1, SCGB2A1, PDGFRA, CTSG, TSPO, METRN, PPBP, RNASE2, CXCL14, TNNT1, SPINK2, MBOAT7, LTF, SCGB2A2, PRKACB, FST,
HBD, IRX5, SRGN, HTRA1, PITX3, TSPAN12, ZNF91, CPA3, TMEM158, PPP1R3C, EIF1AY, NTS, GAS1, KLK5, CRISP3, VCAM1, CD36, GSTM3, CDC20, CTNND1, AZU1, RPA3, PRKAR2B, STXBP2, CLU,
ARHGAP29, ZNF329, SNCA, RPS4Y1, SAMSN1, PF4, ALCAM, ADD3, OLFM4, EAF2, CAPZA2, TUBA4A, GALNT1, DDX3Y, SOSTDC1, BAX, CEACAM8, MAD2L1, MGAM, RNASE1, MPO, DEFA4, CLIC5, CA12, GNA11,
CUTA, FCER1A, CYTIP, PID1, DACH1, ZSCAN18, PPA2, BMP4, ELANE, HINT1, CTSD, NNMT, SLC3A1, EREG, PLK2, FCN1, NDUFA3, SUPV3L1, TCEAL9, PCLAF, AKR7A2, LEPR, PLXNC1, ZNF544, PTK2B,
GPM6A, RND3, BPHL, TGFB1, COMMD8, PLA2G4A, CNR1, NSG1, MCUB, LSM2, TEX30, UGT2B17, FTH1, RNASE3, EIF5A, TXNDC9, S100A9, SST, ESR1, NPR3, FRZB, KAZN, LXN, ATP5F1E, LOXL1,
SLC75A1, BPI, WTAP, KDM5D, LSM4, GJA1, RHOBTB1, TMEM14B, TST, PHF20, NETO2, MFAP3L, PFKM, HMGB2, TPSAB1, HMGN5, CSF2RB, SLC44A4, GRIA2, H2AZ1, LSM6, ITGA8, PGAM1, CDKN1B, QDPR,
RASGRP2, TECR, TNFRSF17, RPS17, NDN, ADAMDEC1, NPY, MYB, NINJ2, HAUS3, BASP1, BEX3, CTSW, TBC1D16, GNG11, TOX3, NOTCH1, LYRM4, IL7R, ITGAE, NME4, RAB8A, RIPOR2, GBA3, CENPU,
FOLR1, PLSCR3, ZNF580, ATP8B1, ATP5F1D, CENPM, SLC39A8, PSPH, MBL2, DNAJC12, NR2F1, NRGN, CAMP, DGKZ, CBX3, PDZD8, SEPTIN11, LAPTM4B, CKS2, CGA, FKBP11, SNRPG, NPM3, CRABP2, GATAD2A,
EEF1E1, DNAJA3, SLC17A3, DNPH1, RECK, RABAC1, PENK, PGLS, POLE2, UBE2M, THOC6, ERLIN1, HMGCS2, TTLL12, TENT5C, ENG, SRPX, DHRS11, SMURF2, SERPINE2, ECHDC3, CTBP2, SAP30, S100A12, STAB1,
ICAM2, CST7, COXFA4, RAPSN, NQO2, GBE1, BMX, THBS1, XPNPEP1, TNFRSF25, ADSL, P4HA1, HSPA2, ATP2A3, UQCRQ, IGLL1, RTN3, FAM50B, GALC, BEX4, CDKN3, RPL36, AMD1, GNG12

Link: https://ncbi.nlm.nih.gov/gene/933
